Gene set: ZNF552
Species: Homo sapiens
Database: Harmonizome dataset CM4AI KOLF21J CRISPRi Gene Perturbation Atlas
Description: zinc finger protein 552.  (NCBI Entrez Gene Database, 79818)
Set type: gene perturbation
Association: gene-gene perturbation associations by differential expression of gene A following perturbation of gene B
Measurement: gene expression by RNA-seq

Increased expression (204):
ODAPH, C11orf87, CD300LF, TSPAN8, ZPLD1, TMED6, SFRP4, CHRM1, ALDH3B1, ACE2, TMEM52B, C6, TBX15, NOTO, RLBP1, MMP20, CIROP, C10orf105, ZNF541, ZMYND10, PLPP4, PAG1, CD274, HLF, KLRC2,
GLUD2, SLC6A7, PDIA2, IZUMO3, EQTN, DNASE1L2, FGD2, VTN, TMEM244, GRXCR2, ZFAND5, LRRIQ4, RFX6, TRPC5OS, BMP5, TMC2, HMX1, CYP7A1, ACVRL1, FFAR4, XCL1, ADAD2, ASB12, SLC30A2, ADH1C,
PTGFR, NCKAP1L, TDRD6, KCNU1, SPMAP1, PLAAT2, GIPC3, PTH1R, OTOF, ROPN1B, SPEM1, SEMA4F, SPRR2A, TBXT, OR9H1, LY6S, TBC1D3I, H3-7, EZHIP, SELENOV, ACP4, TENT5D, TMEM270, COXFA4L2, SAG,
CLEC6A, DMBX1, ANXA13, VSX2, ACTL10, OR2A1, OR2A25, CYP26C1, SLC22A16, TLR1, CFAP45, FGFBP2, SAA2, TACR2, CELA2A, CCR8, ARMS2, SLC12A3, MYOT, CFHR3, SLC22A9, TSPAN32, KLF1, CALHM3, SPINK9,
NPBWR1, ALOXE3, EFHD2, PPP1R14D, RGCC, C11orf91, POF1B, CIDEC, GABRD, CPO, DES, NPPA, EDN2, LCNL1, CDC20B, GRIN3B, ZCCHC12, PATL1, CFAP126, MOBP, C1orf105, FAIM2, SERPINB3, RIIAD1, OR52N4,
ITGAX, CCNI2, SLC38A3, KLK7, TBX1, ITGB7, DOCK5, SYNGR4, NR5A1, NT5C1B, CTSS, IL17REL, TAF7L, NLRP5, SNAI2, ANXA2R, RBP4, TRPM8, ZC2HC1B, NOLC1, MAGEA12, DCST2, TEX35, PF4V1, GPRC5D,
CHRM4, SGCG, KIAA1755, MAEL, STAP1, NWD1, DNAH2, DEFB134, FAM81B, SLITRK1, PIWIL4, SCAF8, TRMT61A, NFKBIA, CLDN3, TRPV1, OLFM1, ESRRA, MAPKAPK5, SGPL1, HIP1R, TBC1D9, RBFOX2, BRD10, ZNF141,
FAM120C, HEATR4, SCFD1, FSBP, UBL4A, ZNF215, VSIG10L, TMEM115, FADS3, FUT4, SPPL3, ABCC6, C4orf51, SLC5A10, LPCAT3, PDGFD, ABHD6, MZT2A, TMEM230, NKAP, ANKRD23, HEXA, GRIN2D, HGSNAT, BTBD1,
ZNF101, EIF3C, CCDC107, GTF2A2

Decreased expression (92):
NGFR, SRSF8, C1R, SLC8A3, DUSP2, RAB27B, FOXI3, LEF1, PCSK7, PEDS1, GPSM2, TSPOAP1, ASB18, GUCY2D, B3GNT3, MPL, CHRNB3, LINGO3, CNDP1, MUC5B, UNC13C, PRELP, ESR1, LRTM3, MEOX2,
GAPDHS, POLR2J2, C7orf57, SYCP2, PABPC1L2B, COL7A1, RNF17, LEP, PHOX2A, MESP1, COL17A1, PNMA8B, FZD1, OR14A16, AKNAD1, TRAF3IP3, HSD17B13, C16orf54, NTSR1, INSM1, GARIN1A, SLC4A11, AGER, HELZ2, LRRFIP2,
RNASE4, PSMD7, ORMDL1, POLR1E, SLC17A6, BCL3, ZNF483, SLMAP, PNKD, LAMA2, SCGB3A2, TIMM17A, SDHAF4, GRIP1, IZUMO2, CCDC196, CLN5, MAN1B1, SLC9C1, PAH, GRID2IP, MASP2, CD47, ZIC5, VEZF1,
FGFRL1, WBP1, TMEM26, TMOD2, HERC1, ATG3, ANAPC2, DENND2D, PRRT1, CPPED1, PPP1R17, PUDP, NOXO1, ACTR3, PPFIBP2, ANK2, TMEM190
